# CPC008 A375 6H-thiophene-2-carboxylic acid benzothiazol-2-ylamide mls-0446110.0001-10.0

Organism: Homo sapiens
Source: Enrichr library LINCS L1000 Chem Pert
Set type: genes differentially expressed after treatment with a drug or compound
Resource: https://clue.io/

Up-regulated or higher (26):
- AASS (aminoadipate-semialdehyde synthase)
- ADCY2 (adenylate cyclase 2)
- ADRB3 (adrenoceptor beta 3)
- ARHGAP32 (Rho GTPase activating protein 32)
- ARHGAP33 (Rho GTPase activating protein 33)
- ARPP19 (cAMP regulated phosphoprotein 19)
- BHMT2 (betaine--homocysteine S-methyltransferase 2)
- C2orf68 (chromosome 2 open reading frame 68)
- CAPZB (capping actin protein of muscle Z-line subunit beta)
- CLEC7A (C-type lectin domain containing 7A)
- CNOT4 (CCR4-NOT transcription complex subunit 4)
- CYP2A7 (cytochrome P450 family 2 subfamily A member 7)
- DHRS12 (dehydrogenase/reductase 12)
- DSP (desmoplakin)
- EIF5A (eukaryotic translation initiation factor 5A)
- ELK1 (ETS transcription factor ELK1)
- ELK4 (ETS transcription factor ELK4)
- FZD1 (frizzled class receptor 1)
- HBB (hemoglobin subunit beta)
- HDGFL3 (HDGF like 3)
- NMT1 (N-myristoyltransferase 1)
- PGRMC1 (progesterone receptor membrane component 1)
- PLXNA1 (plexin A1)
- PPP1R17 (protein phosphatase 1 regulatory subunit 17)
- TLE1 (TLE family member 1, transcriptional corepressor)
- ZNF821 (zinc finger protein 821)

Down-regulated or lower (23):
- ALG12 (ALG12 alpha-1,6-mannosyltransferase)
- HUS1 (HUS1 checkpoint clamp component)
- CORO1A (coronin 1A)
- WSB1 (WD repeat and SOCS box containing 1)
- SIGLEC8 (sialic acid binding Ig like lectin 8)
- HFE (homeostatic iron regulator)
- TBC1D1 (TBC1 domain family member 1)
- IFT81 (intraflagellar transport 81)
- PIGF (phosphatidylinositol glycan anchor biosynthesis class F)
- HUNK (hormonally up-regulated Neu-associated kinase)
- ASAP2 (ArfGAP with SH3 domain, ankyrin repeat and PH domain 2)
- PGAM1 (phosphoglycerate mutase 1)
- GAPDH (glyceraldehyde-3-phosphate dehydrogenase)
- FERMT2 (FERM domain containing kindlin 2)
- TAPBPL (TAP binding protein like)
- SPICE1 (spindle and centriole associated protein 1)
- LHFPL6 (LHFPL tetraspan subfamily member 6)
- BTF3P11 (basic transcription factor 3 pseudogene 11)
- AP1S1 (adaptor related protein complex 1 subunit sigma 1)
- CACYBP (calcyclin binding protein)
- BEX4 (brain expressed X-linked 4)
- NRP1 (neuropilin 1)
- ZSWIM8 (zinc finger SWIM-type containing 8)
